# Zfx KO mouse GSE7069 sample 177

Organism: Mus musculus
Source: Enrichr library Gene Perturbations from GEO
Set type: genes differentially expressed after knockdown, knockout, mutation or overexpression of the named gene
Resource: http://www.ncbi.nlm.nih.gov/geo/

Up-regulated or higher (352):
Krt18, Itga7, Pbxip1, Mdh2, Arf4, Axl, Tpm4, Mfsd1, Hbegf, Bag2, Fkbp9, Vgf, Septin2, Igfbp4, Gsto1, Acot9, Pdgfc, Tubb2b, Gja1, Cnn1, Errfi1, Hmgn3, Vat1, Cyp1b1, Trappc6b,
Ccnd2, Fkbp10, Ccn1, Psmd8, Ywhab, Sox11, Arpc3, Rnd3, Asah1, Ahnak, Mcam, Tcn2, LHFP, Cltc, Serinc1, Vgll3, Npc2, Akr1a1, Anxa1, Gnai3, Atp10d, Fstl1, Nid1, Itgav, Cdkn1c,
Emp1, Cnn2, Calu, Mcts1, Picalm, Psmc2, Noct, S100a6, Serpinh1, Rhob, Itgb1, Cd24a, Hmga2, Kctd10, Ppic, Dsp, P4hb, Tjp1, Gap43, Clic1, Vdac2, Ilk, Cnn3, Hacd1, Glipr2,
Prnp, Tmed2, Postn, Cldn12, Flnb, Gpc4, Rhoq, Gabarap, Tubb6, Msn, Tpm2, Mt1, Eno1b, Rnase4, Vcl, Actg1, Krt8, Rbms1, Copb2, App, Abhd4, Vmp1, S100a11, Rtn4, Septin11,
Vdac3, Laptm4a, 6720475J19Rik, Tbrg1, Sat1, Ccn4, Myadm, Rars1, Arf1, Plod3, Nptn, Jpt1, Arl4c, Nuak1, Lgals1, Pxdn, Actr3, Phldb2, Mir100hg, Gsn, Col1a2, Fbn2, B2m, Flna, Igfbp5,
Plin2, Cited2, Capn2, Timp1, Arpc1b, Fermt2, Cdh11, Gdi2, Arl6ip5, Tceal9, Tceal8, Lce1h, Tagln, Septin7, Unc5b, Pls3, Plekhg2, Mmd, Flnc, Slc25a24, Fkbp1a, Gm3150, Col5a1, Col1a1, Fabp5,
Tpp1, Thbs1, Morf4l1-ps1, Pdia3, Cat, Tpm1, Rap1b, Tnfrsf12a, Phlda1, Mmp2, Washc5, Mmp14, Cap1, Ptgs2, Tnc, Pgam1, Ccn2, Gadd45g, Acta2, Morf4l2, Ube2e3, Tgfb2, Serpine1, Scd2, Nrep,
Laptm4b, Wls, Pmp22, Pitx2, Calm1, Ankrd1, Chsy1, Myh10, Plaur, Nsfl1c, Marcksl1, Col5a2, Sptan1, Col4a5, Sema3c, Adam19, Tgfbi, Tmsb4x, Flrt2, Tgfb1i1, Abracl, Btg1, Ap3s1, Hmgb3, Id3,
Ckap4, Srp54a, Shisa5, Fn1, Lrig3, Ajuba, Rbbp7, Loxl2, Calm2, Ctsl, Anxa5, Rpn1, Actb, Pip4p2, Atp6v1a, Ecm1, Gm5526, GM19558, Adam9, Ccng1, Frmd6, Myh9, Actn1, Gm13363, Aplp2,
Nrp1, Rheb, Amotl2, Bex3, Anxa2, Sgk1, Fat1, Bgn, Cdh2, Dusp1, Slc25a4, Mest, Col3a1, Tnfaip6, GM19420, Ptpn12, Myl9, Lamb1, Psap, Mtch1, Adamts4, Sparc, Lamp1, Hexa, Csrp1, Pea15a,
LOC100505088, Snx24, Col4a2, Basp1, Dpysl2, Capza2, Gm2897, Dbn1, Lpar6, Myl12a, Pfn1, Eif3f, Litaf, Palld, Idh1, Plod2, Col11a1, Ier3, Oat, F2r, Tes, Dpysl3, Grn, Snx7, Lamp2,
Anxa3, Stmn2, Wnk1, Pkdcc, Mir22hg, Itm2c, Rcn2, Sh3bgrl, Mxra8, Actc1, Tsc22d1, Acot10, Igf2bp2, S100a10, Gm3373, Cryab, Ddb1, Itm2b, Fnbp1l, Clcn5, Ddx3x, Wdr1, Serpine2, Acta1, Tuba1a,
Mfge8, Nnat, Dstn, Grb10, Tmbim1, Gm7334, Tmem132a, Tmx1, Rpl39, Wsb1, Rras2, Clptm1l, Prss23, Tmsb10, Irs1, Adgra2, Plk2, Bex1, Sdcbp, Csde1, GM3601, Ctsd, Adam10, Myl6, Cav1,
Ubc, Mt2, Fscn1, Cpe, Gpx8, Cdc42, Magt1, Bmp4, Filip1l, Arpc2, Rcn1, Vim, Col4a1, Cdkn1a, Fndc3b, Selenok, Tax1bp3, Dusp4, Ckb, Cald1, Adamts1, Cst3, Lpp, Marcks, Fhl1,
Lox

Down-regulated or lower (248):
1110038B12Rik, 6430706D22Rik, A430108E01RIK, Aard, Abcc4, Adgre5, AF067061, Ahcy, Akap19, Akr1b1, Alpl, Alyreffm10, Apex1, Apoe, Arl6ip1, Ash2l, Atp11b, Atp5mc3, Atp5mf, Atp6v1f, AU018091, Avpi1, B4galt6, Banf1, Bcap31,
Bex4, Birc5, Ca2, Ccnb1ip1, Ccnb2, Ccne1, Cd81, Cd9, Cdh1, Cdk1, Cenpv, Chchd10, Cisd1, Col18a1, Cox4i1, Cox5a, Cox5b, Cox6a1, Cox6c, Cox7a2, Cox7c, Cox8a, Cripto, Crtap, Cyb5r1,
Cyc1, D7Ertd143e, Dag1, Dancr, Dctpp1, Degs1, Dhx16, Diaph1, Dnmt3l, Dppa2, Dppa4, Dppa5a, Dpy30, Dtymk, Dynlt1a, Eif1ad6, Eif1ad8, Eif2s2, Eif4a2, Eif4a3, Elovl6, Epcam, Epha2, Erdr1x, Erh,
Exosc5, F2rl1, Fabp3, Fam169a, Fau, Fbxo15, Fgf4, Fmr1nb, Folr1, Gas5, Gdf3, Gldc, Glud1, Gm10221, Gm10335, Gm12191, Gm12508, Gm5879, Gm6402, Got1, Gpd2, Gpx4, Gstp1, H19, H2ac23,
H2ax, H2az1, Hacd2, Hat1, Higd2a, Hint1, Icam1, Ifitm2, Ifitm3, Jarid2, Kdelr1, Kdm3a, Klf9, Klhl13, L1td1, Lbr, Lefty1, Lgr4, Lig1, Lmtk2, LOC100504949, LOC630855, Lsm4, Manba, Mcm7,
Mdk, Mki67, Mkrn1, Mpdu1, Mreg, Mrps16, Mrps24, Msh6, Mybl2, Myrf, Naa38, Nanog, Ndufa7, Ndufa8, Ndufb11, Ndufb4c, Ndufs6, Ndufv2, Neat1, Nhp2, Nodal, Nop10, Nop56, Pald1, Parp1,
Pcna, Pdcd11, Phb2, Phc1, Phlda2, Pmm1, Pou5f1, Ppm1g, Ppp1ca, Pycr2, Rbpms2, Rdx, Rfc5, Rpa1, Rpl10a, Rpl18a, Rpl19, Rpl22l1, Rpl23a, Rpl26, Rpl27a, Rpl28, Rpl31-ps12, Rpl35a, Rpl36,
Rpl36al, Rpl39l, Rpl6, Rpl8, Rplp1, Rps11, Rps15, Rps16-ps2, Rps18-ps6, Rps19, Rps21, Rps27l, Rps27rt, Rps4l, Rps7, Rps8, Tdh, Sec61a2, Sem1, Spp1, Slc16a1, Slc29a1, Slc3a2, Slc72a1, Slc7a3,
Slc7a5, Slc7a7, Snhg1, Snhg3, Snhg8, Snord47, Snrpd2, Snrpe, Snrpg, Snu13, Sod1, Spink1, Spint2, Sqle, Srm, Srrm2, Srrt, Ssr2, Stmn1, Sun1, Tecr, Tet1, Tipin, Tmem131, Tmem147,
Trap1a, Trh, Trim28, U2af1, Ube2c, Ube2s, Uhrf1, Upp1, Uqcr11, Uqcrb, Usp17la, Vdac1, Xbp1, Zfp229, Zfp42, Zfp600, Zfp936, Zfp979, Zfp982, Zfp991, Znf41-ps, Zscan4a, Zwilch

Study: GSE7069
